Organism: Homo sapiens
Source: Enrichr library LINCS L1000 CRISPR KO Consensus Sigs
Set type: genes differentially expressed after knockdown, knockout, mutation or overexpression of the named gene
Resource: https://maayanlab.cloud/sigcom-lincs/#/Download

Up-regulated or higher (245):
FADS2, CST3, G6PD, PRR7, DPY19L1, ELOVL6, NSD2, GABBR1, NFIB, EMP3, ECHDC2, PRMT1, ZCCHC14, PRDX2, IGF1, SACS, SFRP1, SRRT, FANCI, CADPS2, NCAPD3, ZDHHC6, NCAPG2, EIF4B, GINS1,
ZW10, KIF20A, CDC20, PRRC2B, SGSM2, YKT6, KHSRP, SRRM2, CD320, FLOT2, SUCLG2, RBM38, COL6A1, HDAC6, HNRNPA3, PILRB, NUDCD3, SIDT2, SMARCA4, ADO, SYNE2, GNAS, DNAJA3, NEK2, ATP5F1D,
XRCC6, KANK2, GATA2, FUS, INTS1, TAF15, PTCH1, MBOAT7, KCND3, DNM1, ZCCHC24, CSAD, TIMELESS, MSX1, PCGF2, PRRC2A, IARS2, MACROD1, CENPF, PIK3R1, RAD23B, UBE2S, PAFAH1B1, HNRNPA2B1, GLG1,
AKT1, ANXA6, LRIG1, GPSM2, FUBP1, MCM3, KIFC1, SRSF1, FBXO5, SORD, BIRC5, ESPL1, HDAC4, LIG1, GTSE1, GANAB, PTP4A2, C1R, HOXC6, TMSB15A, NUP85, ICMT, SKP2, XPO7, HNRNPM,
ZBTB18, MPHOSPH9, SLC24A3, GOLM1, LBR, LMNB1, ISOC2, NUSAP1, USP22, IMPA2, CDCA4, TXLNA, TMEM109, SNX1, HOOK2, MTHFD1, OLFM1, TBX3, G0S2, MYBL1, SLC2A4RG, CCDC47, KIF4A, NR2F2, HELLS,
DHCR24, PACSIN2, TNC, NAA40, CXCL12, HERC2, LMNB2, SEMA4C, EFHD2, FARP1, AKR7A2, PLCB3, AP2M1, SCRIB, NELFB, TBL1X, PSMD3, CCDC92, DCXR, RPA1, PNPLA6, CBX6, GAA, RALGDS, FADS1,
LUC7L3, RAP1GAP, AKAP8, CDC7, ALDOC, GNA11, CDC25B, SLC6A8, IL17RB, HNRNPA1, TMT1A, HMGN5, OLFM4, FXYD6, SNRPA, CCNL2, OGDH, EIF3B, IDH2, ABCB6, TNS1, KIF15, NUCKS1, PBX1, MSL1,
EDRF1, GOLGA8A, NACC2, SLC25A37, TBC1D16, SCD, PRC1, LPCAT1, CCNF, ACADVL, ATP1A1, COL6A2, TCFL5, SHMT1, MLEC, SLC37A4, CTBP1, ZWINT, TUBGCP3, APLP2, TROAP, RXRA, SNRNP70, FASN, PIK3C2B,
FGFR3, TARDBP, PIP4K2B, MTA1, ASF1B, DVL1, COPS7A, CHRDL1, PAFAH1B3, PSRC1, MYH11, LTBP3, SUV39H1, FEN1, PDIA3, TOP2A, PLXNB1, SLC35E2B, TECR, HMGB3, NSMF, EEF1A2, KIF14, SLIT2, GPD1L,
ANP32E, FOXM1, ELAC2, DGKZ, CNNM3, TKT, PRKDC, TRIM28, P4HB, NR2F1, PRPF19, SRRM1, NPIPA1, HMGB1, KIF18B, ACAD8, AP2A2, SLC25A1, HMG20B, IGFBP5

Down-regulated or lower (241):
ABCG1, ACOT13, ADM, ALOX5AP, ANXA1, ARHGEF3, ARMCX3, ASNS, ASS1, ATF3, ATP6V0E1, B3GNT2, BEX4, BIK, BIRC3, BTG3, CA12, CA2, CCL20, CCN2, CCNB1IP1, CD3D, CD52, CD55, CD59,
CD69, CD86, CDK7, CDKN1A, CEACAM1, CEMIP, CHAC1, CHIC2, CHMP1B, CHMP5, CIAO2B, CLCA4, CLEC2B, CLIC5, CLTB, COMMD3, CREM, CRIPT, CRYAB, CSTA, CTSS, CXADR, CXCL10, CXCL11, CXCL8,
CYB5R1, CYP1A1, CYP4B1, DDIT3, DDX60, DEPP1, DKK1, DNAJB1, DNAJB9, DOK5, DUSP10, DUSP11, EGR1, ELL2, EMP1, ETHE1, EVI2A, F2RL1, FABP5, FCGBP, FGGY, FHL2, FN1, FOLR1, FST,
FTH1, FXYD3, GADD45A, GALC, GASK1B, GATA6, GJA1, GLIPR1, GLRX, GMFG, GOLT1B, GPRC5A, GSTO1, GTF2B, HDAC9, HERC6, HMOX1, HSPA1A, HSPA2, HSPA6, HSPB1, HSPE1, HSPH1, HTRA1, ID3,
IER5, IFI27, IFI35, IFI44, IFI44L, IFI6, IFIH1, IFIT1, IFIT3, IFRD1, IFT20, IL1B, IL1R2, IL1RN, IL32, INHBA, INPP4B, IRF7, ISG15, ISG20, ITGA6, KLF4, KLF6, KLK10, KLK11,
KLK5, KRT13, KRT14, KYNU, LAMP3, LCN2, LGALS4, LXN, LY96, MAFF, MAL, MALL, MAP1LC3B, MED6, MLLT11, MMP10, MRPL18, MVP, MX1, MYO1B, MYOF, NDUFB5, NEDD9, NEU1, NFKBIA,
NMI, NRCAM, NT5E, OAS1, OAS2, OASL, PEG10, PERP, PHLDA1, PLK2, PLSCR1, PMAIP1, POLD4, PPP1R15A, PRSS23, PSMD10, PTHLH, PTP4A1, RAB11FIP1, RAB32, RAB9A, RALA, RCAN1, REEP5, RELB,
RFTN1, RGCC, RGS10, RGS4, RIT1, RNF7, RPS27L, RSAD2, RTCA, RTP4, S100A7, S100A8, S100A9, S100P, SAMD9, SAR1B, SAT1, SCEL, SCGB2A1, SERINC1, SERPINA3, SERPINB1, SERPINB2, SGCE, SH3GLB1,
SIK1, SKAP2, SLC25A46, SLC35A3, SLC7A11, SLN, SLPI, SNAI2, SP100, SPATS2L, SPRR3, SSR3, STK17A, STK38L, SWAP70, TFDP2, TFPI2, TFRC, THBS1, THBS2, TIPARP, TM4SF1, TNFAIP3, TNFRSF12A, TNFSF10,
TNFSF4, TNNC1, TP53I3, TPD52L1, TPM4, TRIM22, TUBB2A, UBE2B, UBE2L6, VAMP5, VNN1, YIPF5, YPEL5, ZBED2, ZMAT3, ZNF277

Set: AQP2
